6-Mercaptopurine-25 mg/kg in Corn Oil-Rat-Liver-3d
Rattus norvegicus, Enrichr library DrugMatrix

Set type: genes differentially expressed in rat or human cells and tissues after a compound
Resource: https://ntp.niehs.nih.gov/drugmatrix/

Up-regulated or higher (320):
Cyp2c6, Mvk, Htra1, Clu, Cpq, Psmc4, Psma1, Tprg1l, Gsta2, Bkgd, Trir, Ubl4a, Selenbp1, Ehhadh, Psmd3, Ldhd, Grhpr, Dhrs1, Nr1h3, Pnrc1, RT1-Da, Ugdh, Fads1, Rpl6, Klkb1,
Bola1, Pef1, Rnls, Serpina10, Rps20, C5l1, Depp1, Rab11a, Mgmt, Pnp, Gstm1, Hoga1, Nipsnap1, Hrg, Mrps23, Emc2, Eif5, Tsku, Ndufb11, Tfrc, Mrfap1, Ndufb8, Sdhb, Adi1, Ugt2b15,
Txn1, Cdh17, Ephx1, Samm50, Hpn, Bzw1, Eif2s1, Cth, Inmt, Plpp2, Stbd1, Crym, Bsg, Trap1, Btf3, Cideb, Mal2, Nubp1, Hspe1, Psmd2, Gnmt, Nfe2l2, RGD1564906, Ahcy, Mtarc1,
Srsf5, Acaa2, Use1, Immt, Haao, Yipf1, Mrpl16, Retsat, Pah, Vps25, Tmem205, Vdac2, Txndc15, Slc27a2, Psmb3, Serpina3n, Mrpl17, Msmo1, Snw1, Ndufa5, Pold4, Selenow, Sc5d, Canx, Atp5mc3,
Furin, Gck, Cd14, Decr1, Rnh1, Gstp1, Uox, Sult1e1, Cyp3a18, Hacl1, Timm13, Gars1, Me1, Pfdn1, Slc22a1, C5h1orf50, Fmo1, Osbpl9, Gstt3, Fkbp11, Hao2, Cyp17a1, Camk1, Adh1c, Pmvk,
Arf5, Acsl3, Asgr2, Phlda3, Guk1, Fabp7, Mcee, Ndufb10, Pemt, Psmd13, Apoa1, Gc, Rps15, Hprt1, LOC302085, Acp2, Acsl4, Kgd4, Selenop, Ywhah, Dcxr, Hikeshi, Cops9, Mbl1, Mcrip2,
Zfp354a, Serp1, Hspb8, Ftcd, Psmd4, Cpt1a, Cyp2a2, Grpel1, Mrps33, Baat, Ostf1, Wfdc2, Hadh, Enpp2, Rpl12, Uxt, Cyb5a, Iah1, Apoa5, Igfbp2, Psme1, LOC685548, Aldh3a2, Ddx1, Abi1,
Pfkfb1, Slc2a2, Gadd45gip1, Pdia5, Psmc2, Trappc5, Pck1, Gda, Gclc, Manba, Golga7, Comtd1, Alb, Prdx4, Mrpl15, Cycs, Ppa1, Tmem223, Cyp2c22, Dars1, Cstb, Rps6, Sdf2l1, Mrps25, Glyatl2,
Akr1a1, Macrod1, Ttn, Ttc1, Shfl, Hspa8, Tm4sf4, Mvd, Naxe, Gys2, Sar1b, Dram2, Akr1d1, Mrps5, Rps10, Slc3a2, Pttg1ip, Ubqln1, Tbca, Parl, Serpina3c, Nupr1, Lamp1, Tcp1, Ddc,
Tmem176a, C13h1orf115, Dnase1l3, Cela1, Akr7a3, Acaa1b, Pitpnb, Sec11a, Tmem256, Hadhb, Cisd3, Msrb1, Cope, Comt, UGT1A6, Mrps7, Cmc1, Tmem97, Rdh16, Dctpp1, Tor1a, Psma4, Rpl39, SULT1C1, Slc37a4,
Polr2i, Puf60, Dnpep, Herpud1, Cyp3a23-3a1, Fmo5, Rps19, Tmem14c, Slc10a1, Abcb11, Tmem147, Psma5, Acadvl, Atp1b1, Srsf11, Degs1, Nsun2, Pmpca, Gamt, Cyp2e1, Tln2, Enc1, Hmgcs1, Vps29, Tmt1a,
Cyp2c11, Mpc1, Idi1, Actl6a, Rexo2, Sec22b, Cmbl, Csde1, Tcea3, LOC679725, Urah, Tat, Atp5f1d, Acadm, Ipo7, Dnajc15, Creg1, Pkig, Psma6, Cavin3, Pbld1, Cops4, Ephx2, Katnbl1, Apoa2,
Khk, Acox1, Mat1a, Rbis, Cyp7a1, Tyrobp, Pecr, Cox7a2l, Abcb6, Slc25a10, Ccs, Mrps24, Bckdhb, Insig2, Pdlim1, Psmb7, Rpl23, HSD3B, Nedd8, Cyp51

Down-regulated or lower (280):
Aadac Aadat Abcc6 Abhd2 Acly Acsl1 Acta2 Adhfe1 Adora3 Adtrp Agt Akr1c14 Alcam Aldh6a1 Amacr Amfr Ang Ankrd13c Apcs Apoc1 Apoe Arg1 As3mt Asgr1 Aspg
Atf3 Atp5f1a Atp5f1c Atp5mc1 Atp5mc2 Atp5mf Atp5pb Atp5po Atp6ap2 Avpr1a Azgp1 Bach1 Bag3 Bmp1 Btg2 C10h5orf15 C1h19orf12 C1qa C1qb C1qbp C1s C2 C3 C4bpb C9
Ca3 Calm2 Capn15 Ccdc80 Ccl6 Cdc50a Cdh1 Cdip1 Cdo1 CES5 Cfi Cfl1 Chpt1 Clta Col4a1 Copb2 Copz1 Cox5a Cox7b Cpb2 Crat Crb3 Csrp1 Ctsc Ctsh
Cxcl12 Cyp1a2 Cyp4f6 Ddx6 Dgat2 Dmgdh Dpys Dstn Dusp2 Ebp Ece1 Echs1 Eci3 Eef1b2 Eef1g Eef2 Ei24 Enpep Etfb F5 Faap24 Fabp1 Fah Fam120a Fasn
Fbp1 Fbxw5 Fetub Fgb Fgfr2 Fh Fmo3 Fos Fyttd1 G0s2 Gabarap Gbe1 Gckr Gdf15 Gjb1 Gk Glod5 Glul Gne Gnpnat1 Hal Helz2 Hibadh Hmga2 Hmgn1
Hnrnpm Hp Hsbp1 Hsd17b2 Hsd17b6 Hspa5 Hypk Ibsp Icam1 Icam2 Id2 Ier2 Inhbe Isca2 Itih3 Itih4 Jun Kank1 Kcna2 Kdelr2 Lcat Lipc LOC120101643 Luc7l2 Man1a1
Maob Map2k5 Marchf6 Mgat3 Mgst1 Mif Mtarc2 Mxd4 Ndfip1 Ndufa3 Ndufb7 Ndufs2 Net1 Nfib Ninj1 Nlgn2 Nlrp6 Nme2 Nptxr Nrep Nsdhl Ntmt1 Nudt4 Oaf Orm1
Os9 Osgin1 Otc P4hb Pabir1 Pacc1 Papss2 Park7 Pcbp1 Pdia3 Perp Pgam1 Phb2 Pigr Pklr Plaat3 Plbd2 Pon1 Pon2 Popdc2 Prlr Prodh2 Prph Psmb4 Pts
Pxmp2 Rack1 Rbbp7 Rbm8a Rbp1 Rcl1 Reep6 Rfc1 Rfk RGD1561181 RGD1565889 Rida Rnase4 Rnaset2 Rnf130 Rnf19a Rpl10 Rpl29 Rpl32 Rps17 Rps3a Rps8 Rpsa Rrp7a Sat2
Sdhd Secisbp2l Serpina3m Serping1 Sert1 Shmt2 Slc25a25 Slc25a30 Slco2b1 Smad5 Smpd1 Snrpel1 Sod1 Son Sparc Spp2 Srd5a1 Srrm2 Ssx2ip Stac3 Stard10 Stmn1 Sult1a1 Sult2a1 Sumo3
Swi5 Sypl1 Syvn1 Tacr1 Tceal8 Tgoln2 Thada Thnsl2 Tmbim6 Tmed2 Tmed7 Tmed9 Tmem135 Tpt1 Trak1 Tspan31 Ugp2 Unc5a Upb1 Uqcrh Usp33 Vegfa Vkorc1 Vps51 Vtn
Wbp1l Ybx1 Ybx3 Zfp36 Zfp36l1
